# S-Adenosyl-L-methionine (disulfate tosylate)_A498

Organism: Homo sapiens
Source: Harmonizome dataset Tahoe Therapeutics Tahoe 100M Perturbation Atlas
Set type: drug perturbation
Association: gene-drug perturbation associations by differential expression of gene following drug perturbation
Measurement: gene expression by RNA-seq

S-Adenosyl-L-methionine (disulfate tosylate) perturbation in A498 cell line (Tahoe Therapeutics)

Increased expression (100):
FRMD4A GPC6 EXT1 SMAD3 GLIS3 PDLIM5 VCL IMMP2L TSHZ2 FNDC3B TRIO PALM2AKAP2 PBX1 RNF213 VPS13B KYNU PLOD2 HIVEP2 SHB KCNMA1 SAMD4A EPAS1 FAT1 SPIDR ABTB2
EFNA5 NUP98 FLNA RRM2 TLE4 IGFN1 KIRREL3 SORCS2 DOCK5 CRIM1 PRKCA ACTN4 EHBP1 ZSWIM6 TENM3 SLC7A11 INTS6 CORO1C NRP1 RDH10 RUNX1 AFF1 FAM20C UGGT2 NFIB
NF1 ZNF644 TUSC3 PTH2R DGKI ABTB3 DOCK1 FHL2 MRTFA IQCJ-SCHIP1 EXOC4 EZH2 NDEL1 TEAD1 ASAP1 TFPI MGAT5 COL5A1 NABP1 PTPRG COL27A1 RABGAP1L CNOT1 ECPAS RIGI
DIAPH3 SEPTIN9 MSR1 ATP13A3 CTBP2 CHST15 IFI44L RFFL PTK2 PALLD UBASH3B COL7A1 NCAPG2 BICD1 MB21D2 MPRIP MKLN1 DNAJB6 PLEKHA6 SH3RF1 BRIP1 BICC1 PDE4D RNASE12 PUM3

Decreased expression (100):
- VIM (vimentin)
- FTL (ferritin light chain)
- HSP90B1 (heat shock protein 90 beta family member 1)
- HSPA5 (heat shock protein family A (Hsp70) member 5)
- IGFBP3 (insulin like growth factor binding protein 3)
- GAPDH (glyceraldehyde-3-phosphate dehydrogenase)
- B2M (beta-2-microglobulin)
- RPS6 (ribosomal protein S6)
- TMSB10 (thymosin beta 10)
- EIF1 (eukaryotic translation initiation factor 1)
- FTH1 (ferritin heavy chain 1)
- HSP90AB1 (heat shock protein 90 alpha family class B member 1)
- CXCL8 (C-X-C motif chemokine ligand 8)
- HSPB1 (heat shock protein family B (small) member 1)
- RPS8 (ribosomal protein S8)
- PTMA (prothymosin alpha)
- CANX (calnexin)
- CALR (calreticulin)
- AKR1B1 (aldo-keto reductase family 1 member B)
- DDIT4 (DNA damage inducible transcript 4)
- PDIA3 (protein disulfide isomerase family A member 3)
- MT2A (metallothionein 2A)
- RPL12 (ribosomal protein L12)
- CA12 (carbonic anhydrase 12)
- PLIN2 (perilipin 2)
- HLA-B (major histocompatibility complex, class I, B)
- YWHAZ (tyrosine 3-monooxygenase/tryptophan 5-monooxygenase activation protein zeta)
- RPL23 (ribosomal protein L23)
- SERPINE1 (serpin family E member 1)
- PRRC2C (proline rich coiled-coil 2C)
- RPS19 (ribosomal protein S19)
- RPL19 (ribosomal protein L19)
- TKT (transketolase)
- GOLGA4 (golgin A4)
- RPLP1 (ribosomal protein lateral stalk subunit P1)
- UBC (ubiquitin C)
- ANXA1 (annexin A1)
- ARL6IP1 (ARL6 interacting reticulophagy regulator 1)
- NAMPT (nicotinamide phosphoribosyltransferase)
- TPT1 (tumor protein, translationally-controlled 1)
- TFPI2 (tissue factor pathway inhibitor 2)
- MTDH (metadherin)
- NDRG1 (N-myc downstream regulated 1)
- LDHA (lactate dehydrogenase A)
- ANXA2 (annexin A2)
- RPL37A (ribosomal protein L37a)
- HSPD1 (heat shock protein family D (Hsp60) member 1)
- ACBD3 (acyl-CoA binding domain containing 3)
- TPM4 (tropomyosin 4)
- RPL31 (ribosomal protein L31)
- RPL34 (ribosomal protein L34)
- PDIA6 (protein disulfide isomerase family A member 6)
- RPL7 (ribosomal protein L7)
- RND3 (Rho family GTPase 3)
- RPL8 (ribosomal protein L8)
- PKM (pyruvate kinase M1/2)
- EPRS1 (glutamyl-prolyl-tRNA synthetase 1)
- SPTBN1 (spectrin beta, non-erythrocytic 1)
- RAB2A (RAB2A, member RAS oncogene family)
- RACK1 (receptor for activated C kinase 1)
- CAVIN1 (caveolae associated protein 1)
- RPS5 (ribosomal protein S5)
- LOC112694756 (uncharaterized LOC112694756)
- TAX1BP1 (Tax1 binding protein 1)
- RPL35A (ribosomal protein L35a)
- RPS27A (ribosomal protein S27a)
- SDCBP (syndecan binding protein)
- ZFP36L1 (ZFP36 like 1 zinc finger CCCH-type)
- RPLP2 (ribosomal protein lateral stalk subunit P2)
- DSTN (destrin, actin depolymerizing factor)
- HLA-A (major histocompatibility complex, class I, A)
- RPL26 (ribosomal protein L26)
- RIPK2 (receptor interacting serine/threonine kinase 2)
- RPS13 (ribosomal protein S13)
- NAP1L1 (nucleosome assembly protein 1 like 1)
- TRAM1 (translocation associated membrane protein 1)
- RPS27 (ribosomal protein S27)
- S100A6 (S100 calcium binding protein A6)
- S100A11 (S100 calcium binding protein A11)
- RPL35 (ribosomal protein L35)
- RPS20 (ribosomal protein S20)
- RPS4X (ribosomal protein S4 X-linked)
- GDF15 (growth differentiation factor 15)
- HLA-E (major histocompatibility complex, class I, E)
- AKAP9 (A-kinase anchoring protein 9)
- SET (SET nuclear proto-oncogene)
- SQSTM1 (sequestosome 1)
- LMAN1 (lectin, mannose binding 1)
- TPM3 (tropomyosin 3)
- IQGAP1 (IQ motif containing GTPase activating protein 1)
- P4HB (prolyl 4-hydroxylase subunit beta)
- RPS14 (ribosomal protein S14)
- LGALS1 (galectin 1)
- PLK2 (polo like kinase 2)
- SPARC (secreted protein acidic and cysteine rich)
- SCD (stearoyl-CoA desaturase)
- S100A10 (S100 calcium binding protein A10)
- CALU (calumenin)
- OPTN (optineurin)
- HSP90AA1 (heat shock protein 90 alpha family class A member 1)
